GSE111247 11 V 6 TEMOZOLOMIDE HUMAN
Homo sapiens, Enrichr library RummaGEO DrugPerturbations 2025

Study: GSE111247
Set type: genes differentially expressed after treatment with a drug or compound
Resource: https://rummageo.com/

Up-regulated or higher (417):
ABL2, ADAM20, ADAMTS20, ADAMTS6, ADAR, ADGRE1, ADGRF4, ADRA2C, ADTRP, AEN, AFF2, AIM2, AKAP3, ALKBH1, AMPD3, ANKRD1, ANO3, APOL1, APOL3, ATF3, ATL1, ATP4A, ATXN7L1, AXL, B2M,
BATF2, BATF3, BBS12, BCL2L13, BMF, BRF2, BST2, BTC, BTN3A1, BTN3A3, C1R, C1S, C3orf52, C6orf58, CA8, CALCB, CALCR, CASP1, CBFA2T3, CCDC174, CCDC194, CCL26, CCRL2, CD274, CD8A,
CDC42EP3, CDK5R2, CDK5RAP1, CFAP251, CFAP43, CHRNA1, CHRNA6, CHTOP, CLEC3B, CMPK2, CMTR1, CNTN4, COX6B2, CPA4, CPA5, CPAMD8, CRABP2, CRYBG1, CRYZL2P-SEC16B, CSF1, CSF2, CSRNP1, CTNNBL1, CTXND2, CWC25,
CXCL11, CXCL8, CYP27B1, CYP2C8, CYP4F12, DDIT3, DDX10, DDX60, DDX60L, DENND3, DHX34, DHX58, DIRAS1, DKK1, DMRTC2, DNAAF11, DNAH8, DOCK3, DTX3L, EDA, EFNB2, EGFL6, EIF2AK2, EIF2B5, ELP3,
EML1, EML6, EPSTI1, ESRP1, ETV7, EXOSC10, F7, FASN, FBXO32, FBXO39, FBXO6, FCMR, FLT4, FMO1, FRG2, FRMD5, FST, GADD45A, GATA6, GBP1, GJA10, GMNN, GMPR, GPATCH4, H1-0,
H1-2, H1-6, H2BC5, H3-7, H4C15, HERC5, HERC6, HFE, HLA-B, HLA-C, HLA-G, HRK, HSPBAP1, IFFO2, IFI16, IFI30, IFI35, IFI44, IFI44L, IFI6, IFIH1, IFIT1, IFIT1B, IFIT2, IFIT3,
IFIT5, IFITM1, IFITM3, IFNB1, IFNL1, IFNL2, IFNL3, IGF2BP1, IL12RB1, IL12RB2, IL15, IL1RAPL1, IL1RN, IL24, ILKAP, INTS7, IQCC, IRAK2, IRF9, KANSL1, KCNJ12, KCNN2, KDM2A, KIAA1217, KIAA1755,
KIF17, KLF18, KLRC2, KRTAP2-3, KRTAP21-2, LAMB3, LAMP3, LAP3, LCE5A, LILRA6, LIPH, LMO2, LRRC39, LRRC4B, LSG1, LSMEM2, LURAP1L, LY6E, LYPD1, MAFF, MANSC1, MCM7, MCTP2, METAP2, METTL1,
MPG, MRM2, MS4A10, MTMR11, MX1, MX2, MYH7, MYL11, N4BP1, NAT16, NEDD4L, NFE2L3, NFIL3, NGF, NIM1K, NLE1, NLRC5, NMI, NOCT, NOD2, NOMO3, NOP56, NPIPB6, NR1D1, NR1H4,
NR4A3, NUAK2, NUDT17, NUP88, NVL, OAS1, OAS2, OAS3, OASL, OR2V1, OR56A1, OR7D4, ORM1, OTUD7B, OVCH1, PARP12, PARP14, PARP6, PARP9, PATL2, PCDH1, PCDHAC1, PFDN2, PFKFB4, PINLYP,
PIWIL2, PLAAT4, PLAU, PLEKHA4, PLEKHG7, PLSCR1, PMAIP1, PMP22, PNO1, PNPT1, POLR3A, POLR3C, PPA1, PPM1K, PRKAG2, PRMT5, PRPF3, PRR16, PSMA6, PSMB8, PSMB9, PSME2, PTGER3, PTN, QTRT2,
RAB11FIP1, RADIL, RAET1L, RANBP3L, RASGRP3, REM2, REPS2, RFX5, RIGI, RIMBP2, RIPK2, RIPPLY2, RNASE7, RNF114, RSAD2, RTL9, RTP4, RXFP1, S100A14, S100A2, SACK1C, SAMD9, SAMD9L, SAMHD1, SART3,
SCN4A, SCRT1, SEC14L2, SEC14L3, SECTM1, SEMA3D, SH2D5, SH3RF2, SHFL, SIRT4, SLC13A1, SLC15A3, SLC16A9, SLC22A31, SLC25A28, SLC25A38, SLC37A2, SLC4A4, SLC5A1, SLC8A2, SMURF1, SNX11, SOS1, SOWAHB, SP100,
SP140L, SPATS2L, SQOR, STAT1, STAT2, STX3, SUPV3L1, SYK, SYNJ2, SYT4, TBC1D3, TBX15, TDRD7, TFPI2, TGIF2-RAB5IF, TGM4, THEMIS2, TIAM2, TIFA, TIMM23B, TINCR, TJP2, TLR3, TMEM150B, TMEM163,
TMEM229B, TMEM62, TMIGD3, TNF, TNFRSF9, TNFSF10, TOE1, TOMM34, TOP3A, TP63, TRAF1, TRANK1, TRIM14, TRIM21, TRIM22, TRIM25, TRIM29, TRIM38, TRIM5, TRIM69, TRIML2, TSC22D1, TSLP, TSR1, TTC27,
TTC4, TUNAR, TXNL4B, UBE2L6, UBN1, UBQLNL, USP18, USP32, USP36, USP43, UTP14A, VWA3A, VWA3B, VXN, WFDC13, WHAMM, WNT7B, XAF1, XDH, XKRX, XPO5, XRCC1, ZBP1, ZC3HAV1, ZCCHC2,
ZCCHC8, ZNF133, ZNF202, ZNF222, ZNF239, ZNF280A, ZNF3, ZNF410, ZNF416, ZNF473, ZNF530, ZNF572, ZNF587B, ZNF697, ZNF778, ZNF79, ZNFX1

Down-regulated or lower (397):
SORCS1, SLC17A5, SEC14L1, MAPKAP1, PROC, DUSP4, TMEM256, EPHX1, GSN, ECE1, SPON2, PRICKLE1, NEURL1B, PRKCA, SNX29, SLC4A8, PCDHB7, ZDHHC24, FAM171A2, CHST7, TIMM10B, SLC39A4, COL21A1, PTK7, FBXL16,
FNBP1, AHNAK, CTNNBIP1, RAB6A, AGAP1, MYL12B, KREMEN1, MEX3B, NNT, ITGA6, MRAS, OCEL1, ANTXR1, INAFM1, CAP1, ATP2B4, CHST6, RAI14, BORCS5, PRR23C, PFDN5, VTI1B, NFATC1, MSMO1, ID3,
ZIC4, GSDME, TOX2, PCDHA10, GALNT6, TDRKH, FOXD1, PDIA5, PLEKHS1, PTPN9, DPYSL2, SLC39A11, MAGED1, MAGED2, INSIG1, RAB31, APPL2, GLRX5, MSRB3, PHACTR3, FDFT1, DLAT, SNN, SLC48A1, GSK3B,
RNASE4, ACADL, PRXL2A, POLR2G, PHTF1, UBE2H, PXMP4, NRXN3, FAM168B, MMP12, FGFR1, SFT2D2, FAT4, DCAF7, GPR161, RASSF10, PDZD11, NFYA, CHORDC1, NID2, CDH5, SLC35E2B, COXFA4, SLC25A51, SPTLC2,
HSDL1, GDE1, TTLL1, BRD3, CASP6, NFIX, EEF1A1, SCD5, ARB2A, PRKAR1A, COMMD6, ZDHHC2, MARCHF2, RAB15, CSTB, CTNNB1, PHOSPHO1, HACD2, OLFML2B, TNS2, APLP1, PIK3R2, LTA4H, HDAC4, NEO1,
HMGCS1, TSPAN33, TNFRSF21, NXPE3, FTH1, MYO1E, CCDC74A, GSTA4, TIPE3, IL13RA1, ATP11A, ARHGAP31, SLIT3, PTPRJ, SEPTIN6, ALPL, TPGS2, ZDHHC9, ANKH, ARLN, ARHGAP9, PHF2, NDUFB4, ARHGEF9, FARP1,
BICD2, B3GNT9, ATP5F1E, NT5C3B, CACNG1, SLC29A4, TMCC2, PCDHA4, ATP8B3, FABP6, RPP25, KLF13, IGSF3, SDHC, NRBP2, CERK, IGFBP5, CAMKK2, CYFIP1, TMEM248, DNASE1L1, PCDHA3, HUNK, PRKAR2A, BMPR2,
KLHL36, PARVA, LPAR3, ZNF575, KLF2, CELSR2, CUX1, EFCAB14, ACKR3, TMTC4, PCP4L1, NREP, FAM168A, PMEPA1, DNAAF9, SERINC3, TBC1D5, MATN2, PDHB, ANXA9, SAPCD2, TMEM8B, MTPN, EFHD1, SUMF2,
TGOLN2, BTBD7, MXD3, SLC2A10, GRAMD4, CCNDBP1, ANG, WASF2, PCYOX1, PACS1, EIF4EBP2, GPRIN2, APOL4, MYO6, RASD1, SAMD1, LKAAEAR1, CMTM4, ALDH18A1, PDK3, TRIB2, LIX1L, PAPSS2, SLC25A3, ZNF516,
ARPC5, CD24, PSD3, ATP6AP2, UROS, ASAH1, LITAF, FAM120A, AGBL1, PPARA, TBC1D14, CHST3, PLXNC1, RAB25, IMPA2, COX7B, PIP4K2B, APLP2, PACRG, HMGCR, PIGZ, RAB11A, JARID2, NKX2-2, ATP9A,
TSPAN7, TPD52L1, SNX9, IDH1, PGRMC1, COL23A1, CMIP, H3-3B, SNX1, SNTA1, FBXL17, REPS1, KIF3C, MXRA7, MYO5A, GFRA1, ANKRD34B, DOCK1, RAB5B, TRMT2B, ATPSCKMT, ZCCHC24, CASTOR2, GM2A, VGLL4,
SPRING1, RFTN1, C11orf96, HS6ST1, OPHN1, STAU2, CTDSPL, SLC2A4RG, FMNL3, TRIR, MTMR12, SSBP4, LEF1, DPYSL3, SGPL1, SEL1L3, CDC42BPB, ISYNA1, DNMT3A, PGM1, FECH, FAM114A1, LPGAT1, PKNOX1, VAMP3,
IRS1, CERS1, DEPTOR, UQCRC2, CPPED1, TRIM2, PRUNE1, SBSPON, TIAM1, SCD, STAU1, SOX18, ENTPD4, BNIP3L, TPBG, MPZL1, FMO3, SMIM14, PCDHB13, HSPA2, GLTP, FRAS1, SESN3, FAABTP, ACO1,
LINC02798, ARL6IP5, HMOX1, MPRIP, CDKN2B, EI24, GNL3L, VIM, MIMS2, IDI1, GDF11, MFSD6, NIPAL3, DYNLRB1, TIPE1, EVL, DNAJC18, VCAN, SEMA5B, RSU1, DVL3, GPC4, SOAT2, TMEM170B, ARHGEF10,
KIF3B, RRP1B, SOS2, LDHD, GALNT11, PCDHGB4, CDK19, PTPRN2, B4GAT1, DFFA, LHPP, RNF216, RHOA, LARP1, CASTOR1, ITPRIPL2, SORT1, GNPTAB, WDR37, ARID1B, SLC49A4, MMAB, BCAS1, IRX1, MUSK,
ACLY, FITM2, MDH1, RNF103-CHMP3, CFH, NBDY, FRY, COL11A1, TMEM230, SH3PXD2B, NAGA, PCGF3, TLCD2, SLC66A3, CALM3, MINDY1, LONRF1, KIAA0232, SUMF1, TMEM233, ACSS2, EHBP1L1
